Organism: Homo sapiens
Source: Harmonizome dataset GEO Signatures of Differentially Expressed Genes for Viral Infections
Set type: virus perturbation
Association: gene-virus associations by differential expression of gene following viral infection
Measurement: gene expression by microarray

Increased expression (300):
A1BG-AS1, KIF13B, FMO9P, CNOT10, PKHD1L1, ODAD3, ACTR10, MYO16, USP40, ZNF577, B3GNT1, LOC100129894, MGC24103, IKZF2, LINC00674, CARINH, SMAD9, PDE4DIP, DNAJB12, LINC02907, SNX33, CST13P, TEX55, NDUFS2, SCARB2,
CORO2A, ITPK1, PRRC2A, HCG22, STYXL1, ZNF623, NF2, NR2F2, GUSBP11, LOC154761, PKD1, RXRA, EML2, COL4A4, LINC02880, WASF2, STK24, RBM23, TBC1D23, FAM151A, PARS2, FAM168A, TRNP1, ARFGEF3, DYNC1I2,
HDLBP, POU6F1, ARHGEF18, ARID1A, CLTA, TFG, IL16, BAMBI, PTPN21, CYP2C8, PPP4R1, EIF2AK4, TTN, ZNF395, CGNL1, HLA-F, GTF3A, COA6, SLC16A5, JAK1, FZD2, LZTS2, TLCD2, COQ6, HOMER2,
CBS, TPM1, SEPTIN6, PPCDC, TAFA2, PROC, STT3B, USP35, WARS1, CNPY3, FLNB, NSUN7, MLLT10, TMEM79, LOC100507630, OR7E156P, HOMEZ, BORCS6, LGALS13, VWA8, MOB3B, CD82, GBP3, RPS2, GAB2,
MYB, EPB41L4A, ADCK1, PKD2, DIS3L2, PTPA, MDC1, COG4, YPEL5, DMPK, NHSL3, CHRAC1, RREB1, TARP, KCTD3, CALCR, ST6GAL1, NBEAL2, VPS8, RERE, NOA1, C9orf85, PEX11B, DOCK8, TNFRSF1A,
EPN3, SNX29P2, ARL15, RASSF5, ABCC13, CFAP92, FOXD2, TTTY15, GRAMD2A, ZNRF2P1, DAPK1, NRG2, CTSK, CBLN1, GUSBP1, TCEANC, SUMF1, CROCCP2, NIBAN1, ASB7, CASC3, IQCE, LINC00347, ITGBL1, ECRG4,
KCND1, FAM120AOS, RPL13A, ROS1, SKIDA1, RHOU, SLC6A9, PAX9, SLC49A4, FN1, TMBIM1, LILRB1, RXRB, SYTL3, OTC, KIAA0930, GNS, CTSD, CACNB2, ALDH1A2, ITPR3, ABCB1, PRG4, MLPH, TOM1L1,
FAM13C, YWHAE, CBLB, EFNA5, SSTR4, POLDIP2, UBAP1, ANKRD44, CMKLR1, SBF2, DCDC1, LINC02901, MGST2, TCF19, CAP2, SNX17, RAI1, HOXA4, CHI3L1, PAFAH1B1, DTX1, HNF1B, GOT2, TMEM62, PATZ1,
GART, TRNAU1AP, IFNA6, PDE9A, ZNF540, SEMA6A, PHACTR4, DCAF11, AXDND1, RTN4R, SLC15A3, FLRT1, KLK10, KLHL25, STBD1, HOXB3, TRMT44, NUP210P1, PATJ, RNF5, SORT1, ZNF287, NBR2, EIF2AK1, TCP11L2,
LMO4, EPHA6, DIS3L, P4HTM, MLLT6, IFNA8, COQ8A, CCDC144NL, ZFP82, PPARA, CCDC148-AS1, PLAC8, SLC66A1, EPAS1, DPYD, FRAT2, SHISA2, GPR160, UBC, GRB10, AKR7A2P1, EPS8L3, RPLP0, XPNPEP1, BOD1,
NFATC3, STAP1, INTS4, ARF1, MTUS2, IMMT, LOC100128816, ULK1, ATP5F1A, LOC100509814, CTSB, HEXA-AS1, TWF2, FMN2, GPAT4, PHLPP1, BCS1L, RAB43, CDKN1B, ENTPD6, ERVH48-1, NSD3, TRAK1, LINC00589, POLN,
EFCAB11, CTDSP1, USP48, TIE1, SIK2, BCL6, TES, RPRD2, RAP2B, INO80, PRO1483, CST8, HLA-E, GALNT7, MISFA, MLXIP, SLC35H1, AIDA, THRAP3, NFATC2IP, PVR, PDYN, LOC100996455, PXDN, CLMN

Decreased expression (300):
TNN, CCDC54, FLJ34521, ZNF24, PDE3A, FN3K, RNF139, CHL1, SPMIP6, LAIR1, C2orf80, CPZ, TRPM3, EGFLAM, OSBPL3, ERRFI1, CXCL3, P2RX1, PRPSAP1, JARID2, CSRNP1, CSAG1, SLC6A6, PCGF3, WFDC12,
OBSCN, PLA2G2D, MOB1A, TCEAL1, MFAP2, SVBP, HSPB8, GPN3, BLZF1, TERF1, MICB, RBMY1B, F5, ELOA3P, NEU4, CD80, SP3, EPPIN, TRPV2, LRRC8B, DEFB126, LMO7, THAP1, CDK1, UBXN10,
NOS2, SYNCRIP, RBMS1, HNRNPK, BPI, OR8G1, WNT1, SNX4, CCNL1, BCCIP, FASTKD2, NTN5, IL1RAPL2, SLK, PTPN5, KLF6, LOC643441, DLAT, PLTP, KRT71, ADIPOQ, ZC3HAV1, PRAMEF8, STRN3, ARL10,
PLD6, OR4K17, MAP3K5, ZNF639, RPL11, STX16, TARDBP, ATF3, SURF4, BCKDHB, HTR6, PMS1, MPP3, MIR100HG, SERPINA13P, ZNHIT6, USP1, SREK1, COL5A3, PACC1, SDC3, TSPAN32, SMC4, DR1, NAV3,
SNRPF, GEMIN6, SLC13A1, SCML1, SCGB1D2, PHYHD1, TMEM64, DUSP1, EPHA3, GOLGA5, FPGT, SLC31A2, TRDN, GZMK, MAPKAPK5, ZMAT4, RBM26, TRAF3IP3, GCH1, KRTAP9-2, MYSM1, F2RL2, RBBP8, CABP7, KRTAP13-3,
MED30, FRMPD1, AKAP3, LOC100289098, MSL3B, ATP12A, HNRNPD, PRAME, PON2, TAAR6, CYP1B1-AS1, LINC00208, RBMXL1, IQUB, ZDHHC21, IDI1, SRSF10, NAB1, ZNF181, LUC7L3, SYT7, IL1RAP, POLR1B, TP53BP2, PSMC6,
GNL3, SLC34A1, PHLDA1, SMR3B, DSC3, FAM9B, NFASC, IRS2, CCNE2, FLJ38576, SOX30, MATCAP2, PTGIS, MIS12, ZFPM2, CLDN15, CHMP2B, C5orf46, ATP2B2, GPBP1, ZNF449, ACTB, AMELY, ZC3H12A, ZBTB38,
GTSF1L, C19orf12, MUCL1, SPATA31C2, MMP12, C1QTNF7, HES2, PRIM2, ISM1, SPATA3, MEST, STK32B, TGDS, DACT3, DTD2, MRGPRG-AS1, NME9, DDX6, LOC143286, LINC00114, FAM86C1P, MSX2, KCNA3, PRRC2C, IFT74,
CA10, FBXO33, LOC100129198, POTEE, ANGPTL3, PTGS2, TCAF1, NCOA7, GNB4, ATG4D, DGKZ, ABCB10, ATP6V1G3, LEMD1, PTPN2, SH3RF3, ARHGEF12, CYP3A43, MTFMT, RPRD1A, STMN4, LOC100506123, LTO1, SERTAD2, FAM221B,
TET3, SGO1, SRP19, ZNF781, DBF4, IGFBP3, FGF23, NDUFA6, GRK5, OR1C1, H2AX, ANKMY2, PDP1, SEC24D, SERBP1, GSTA5, SLC4A10, STK17A, CLCA2, RABGGTB, LIPT1, CPLX3, FAM120C, ATXN7L3B, KCNN3,
SMC5, GRIK4, HCN1, MAP7, VWA3B, GATAD2A, POGZ, PKP2, CDK12, DLC1, JUNB, ZNF207, SCML4, CLXN, LTC4S, LOC202025, LEP, IRX6, HAUS6, PCDHB18P, GRAP2, SLC43A2, ZSWIM2, TFEC, CYP8B1,
ATOH7, AP5M1, GYS2, LOC338620, PEX5L, ZNF649, CTCFL, AKR1B10, NECTIN3, BTNL10P, E2F6, RAB3GAP2, TIAM2, PSMA3-AS1, CTR9, ZNF497, SCN5A, AFG2A, THUMPD1, NDUFAF5, LSM6, OPRM1, SLC46A3, ADGRA1, DMAC2L

Gene list: cSARS Bat SRBD_12Hour_None_GSE37827
Study: GSE37827
Link: http://www.ncbi.nlm.nih.gov/geo/query/acc.cgi?acc=GSE37827
